Organism: Mus musculus
Source: Enrichr library RNAseq Automatic GEO Signatures Mouse
Set type: genes differentially expressed between conditions of a GEO RNA-seq study

Up-regulated or higher (250):
4930503L19Rik, Acp3, Acvrl1, Adam15, Adam8, Adora2b, Ahr, Akt3, Alas1, Aldh3a2, Amfr, Amigo2, Antxr2, Apobr, Appbp2, Areg, Arhgap25, Arhgap26, Arid3b, Arl4c, Asap2, Atp11b, Atp1a3, Atp9b, B3galnt1,
BC037034, Bcl10, Best1, Birc3, Blvrb, Bst1, C920009B18Rik, Ccl6, Ccl9, Ccr1, Cd200r1, Cd22, Cd300lb, Cd86, Cd9, Cebpb, Cers2, Cfap43, Cgref1, Cish, Clcf1, Cldnd1, Clec10a, Clec4d, Clec4n,
Clec7a, Crlf2, Csf2ra, Csf2rb, Csf2rb2, Csnk1e, Ctnnd2, Ctsl, Cxcl3, Cxcl5, Ahrr, Cyp1b1, Degs1, Dip2a, Dlst, Dmxl2, Dnaaf9, Dok2, Dpep2, Dpep3, Dst, Dusp6, Egr1, Emb, F10,
F2rl2, Faap100, Fam8a1, Fbxl20, Fbxl5, Fbxo32, Fcgr3, Fhl3, Fpr2, Gad1-ps, Galnt9, Gcnt1, Ggt5, Ggta1, Ginm1, Gm15280, Gm16867, Gm20431, Gm5150, Gm8730, Gnl1, Gramd4, Gripap1, Gsap, Gsdme,
Ifngr2, Il10ra, Il13ra1, Il17ra, Il1rap, Irgc, Itga1, Itga8, Itgam, Itgb2, Jag1, Jarid2, Kctd11, Kdm6b, Kdsr, Klf7, Klhl5, Kmt2a, Lrp10, Lrrk2, Lyzl4, Magohb, Malt1, Mapkapk3, Mbd2,
Mboat7, Mcemp1, Mefv, Met, Mfsd6, Mical1, Micall1, Mindy1, Mllt6, Mlxip, Mmp12, Mmp13, Mmp19, Mmp8, Mob3b, Msr1, Mvp, Myo1b, Ncf2, Ncf2-rs, Nectin1, Nedd9, Neurl3, Nfam1, Nfat5,
Niban1, Niban2, Notch1, Nqo1, Nt5e, P2rx7, P2ry2, Pdlim7, Peak1, Peli2, Penk, Phf1, Phlda1, Phldb1, Phospho1, Pik3c2a, Pim1, Pim3, Pla2g7, Plaur, Plec, Plekhn1, Plet1, Plxdc2, Ppbp,
Ppp1r18, Ppp2cb, Ppt2, Prdm1, Prdx1, Prdx5, Prkcsh, Prune1, Prune2, Pgf, Ptgr3, Ptpn12, Pxn, Rab7, Rara, Rarg, Rasa2, Rasgrp4, Reep3, Retnlg, Rhbdf2, Rictor, RP24-176A1.3, Rpn1, Rps6ka3,
S1pr3, Scimp, Sell, Selp, Serpinb2, Serpinb8, Sgms1, Sh3pxd2b, Sipa1l2, Skil, Slc11a1, Slc12a4, Slc15a3, Slc20a1, Slc37a3, Slc4a2, Slc4a7, Slc7a11, Smad7, Smox, Snapc3, Snx18, Sos2, Spint1, St8sia4,
Suco, Sulf2, Synpo, Tbkbp1, Thra, Tle1, Tmbim1, Tmcc1, Tmem156, Tnfsf9, Tpt1, Tpt1-ps3, Treml6, Ubald1, Uchl1, Upp1, Vmp1, Wdsub1, Zc3h12a, Zfp318, Zfp36l1, Zfp703, Zswim4, Zswim6, Zyx

Down-regulated or lower (250):
4930579G24Rik 4933430I17Rik Aars1 Abcg3 Adi1 Afdn Aldh18a1 Aldh1l1 Angpt2 Anln Apobec1 Apobec3 Arfgef3 Arhgap19 Arhgef6 Arl15 Asns Aspm Atad2 Aurka Aurkb BC030867 Bcat1 Bhlhe41 Brdt
Brip1 Bub1 Bub1b Camk1 Cars1 Castor2 Cbfa2t3 Cbr2 Cbx5 Ccna2 Ccnb1 Cd99l2 Cdc25c Cdc45 Cdc6 Cdca2 Cdca3 Cdca7l Cdca8 Cenpa Cenpe Cenpi Cenpn Cep128 Cfap36
Chaf1a Chdh Chtf18 Ckap2 Cks1b Clec12a Clspn Cth Ctsg Cyp2s1 Dbf4 Dennd1a Depdc1a Depdc1b Cit Diaph3 Dnmt1 Ect2 Eef2k Eif2s2 Eme1 Entrep3 Ercc6l Esco2 Exo1
Ezh2 F13a1 Fabp4 Fabp5 Fbxo5 Fcnb Fignl1 Foxm1 Fyn Gale Gars1 Gatm Gdf15 Gm10221 Gm13237 Gm4735 Gm6166 Gnptab Gpr183 Gpt2 Gpx3 Hat1 Hdac9 Hmgb3 Hmgn5
Hmmr Hmox2 Iars1 Ift27 Impa2 Iqgap3 Itga4 Kif11 Kif14 Kif15 Kif18a Kif20b Kif22 Kif4 Kifc1 Klhl22 Knl1 Knstrn Kpna2rt Lair1 Lig1 Lmo2 Lrrc27 Mad2l1 Mars1
Mcm5 Mcm6 Mcm7 Mdh1 Mef2c Megf9 Melk Mfsd11 Mki67 Mms22l Mpo Mrc1 Mrpl19 Ms4a3 Mtbp Mthfd1l Mthfd2 Mtmr10 Mtss1 Myb Mybl2 Nars1 NAT6 Ncapd2 Ncapg2
Ncoa4 Neil3 Nlrc3 Npl Nuf2 Nup107 Nup210 Nusap1 P2rx3 Paox Parpbp Pask Pcca Pck2 Pclaf Pfkfb3 Pfkp Pgap6 Pgp Phgdh Pik3ip1 Pkmyt1 Pla2g15 Plac8 Plk1
Plk4 Plppr3 Pmf1 Poc1a Pola1 Pole Polq Rpa2 Prc1 Prr11 Prtn3 Psat1 Psd3 Psph Lars1 Racgap1 Rad18 Ramp1 Rapsn Rars1 Rfc2 Rilpl2 Rnase4 Rpa1 Rrm1
Rrm2 Scd1 Selenbp1 Selenom Sla Septin3 Sesn1 Sesn3 Shmt2 Ska3 Slc1a4 Slc25a1 Slc38a12 Slc46a3 Slc7a5 Smc2 Snx24 Spag5 Spc24 Spc25 Spdl1 Spn Stil Stxbp5 Suclg2
Sumo3 Syngr1 Tacc3 Tars1 Tcf19 Tgfbr2 Ticam2 Ticrr Timeless Tipin Topbp1 Tpx2 Ttyh2 Uhrf1 Umps Ung Usp1 Wdhd1 Wdr76 Xkr5 Xpot Rad51 Yars1 Zgrf1 Zwilch

Gene list: Nrasg12V Self Renewal Aml GSE49087 1
Study: GSE49087
